SDZ-NKT-343
Homo sapiens, Enrichr library LINCS L1000 Chem Pert Consensus Sigs

Set type: genes differentially expressed after treatment with a drug or compound
Resource: https://maayanlab.cloud/sigcom-lincs/#/Download

Up-regulated or higher (243):
AAMDC, ABCA1, ABCC5, ABCG1, ACAT2, ACSL1, ADGRF5, ADH1B, ADIPOQ, ADRB2, AHR, AKAP9, ALCAM, ALDH1A1, ALDH3A1, ALDH7A1, ANO3, ANXA1, AP1S2, APOC1, APOLD1, AQP9, ARHGAP15, ARID4B, ARMCX1,
ARPC3, ASPN, ATOX1, ATP2B1, ATP5F1E, ATP8B1, ATP9A, AUTS2, AZGP1, BCAT1, BCL2A1, BTK, CALM3, CAPG, CASP1, CCL20, CD14, CD36, CD44, CDC42EP3, CDH3, CDKN1B, CEMIP, CETN2, CHAC1,
CHIT1, CHRDL1, CLDN4, CLEC7A, CLNS1A, COMP, COMT, CORO1C, CRISP3, CSRP2, CSTA, CTSK, CXCL10, CXCL9, CYBB, CYP1B1, CYP4F3, CYP51A1, DCK, DCN, DDIT4, DHRS3, DHX40, DMXL2, DPYD,
DUSP10, EHF, ELN, EML4, EPHA3, EXOSC4, EXPH5, EXT1, F5, FABP6, FAM111A, FAP, FCER1A, FCGR2B, FCN1, FHL1, FIS1, FMO2, FPR3, FRMD4B, FZD6, GALNT3, GASK1B, GNA15, GNE,
GNG10, GNG11, GOLT1B, GRB7, HDAC9, HDDC2, HIPK3, HLA-DQB1, HMGCS1, HSPB7, ICAM1, ID4, IDI1, IFRD1, IFT20, IFT57, ITGA4, ITGBL1, JUNB, KCNJ8, KCTD12, KMO, LAT2, LBH, LCN2,
LDHB, LEF1, LEPR, LGALS2, LMAN1, LOX, LPL, LRRC15, LST1, LTA4H, LYZ, MARCO, MCTP1, ME3, MLF1, MMP9, MN1, MNDA, MSMO1, MSRB2, MYB, MYCN, MYO1B, NAGK, NCF2,
NEDD9, NEK7, NME4, NOTCH1, NOTCH2NLA, NPAT, NPL, NUPR1, NUSAP1, OAT, PDGFC, PENK, PIK3R3, PLBD1, PLCB1, PLIN1, PLXNC1, PPP1R3C, PRG2, PRKCH, PSMB8, PSMB9, PTBP3, PTGER4, PXDC1,
RAC2, RARRES1, RBM48, REG1B, REG3A, RELN, RHOBTB1, RIN2, RIPK4, RIT1, RNF43, RPL36, RXRA, S100A8, S100A9, SCD, SDCBP, SH3BGRL3, SLC12A2, SLC25A14, SLC25A46, SLC31A1, SLC4A4, SLC5A6, SLCO1B3,
SMAD6, SNAPC3, SNRPG, SORBS1, SORBS3, SPRY2, SRGN, ST6GALNAC2, STATH, STK38L, STUB1, SULF1, SUMO3, TARBP1, TGFBI, TGFBR2, TIMP3, TLR4, TMOD3, TNFAIP3, TNFRSF11B, TNFSF10, TNS3, TPSAB1, TPSB2,
TRIB2, TSC22D1, TSPAN12, TSPAN13, TSPAN4, TSPO, UBE2D1, UPK3B, USP6NL, WIF1, YME1L1, ZBTB11, ZEB2, ZNF266, ZNF432, ZNF586, ZSCAN18, ZSCAN31

Down-regulated or lower (246):
A2M, ABCG2, ACOT9, ACTB, ADCY1, ADCY9, AFP, AGT, AHNAK, AK4, AKAP12, AKR1B10, ALB, ANKRD11, ANPEP, ANXA6, AOC1, AQP3, AQP8, ASRGL1, BBX, BIN1, BMP2, BMP6, BRD4,
BTG2, C3, CA12, CA2, CADM1, CASP7, CCDC86, CD40, CD9, CDC20, CDC25B, CEACAM5, CH25H, CHGB, CHST1, CLDN10, CLTB, CLU, CNOT4, CNP, COBL, COL4A5, COL6A1, CP, CPS1,
CPT1A, CREB3L2, CSRP1, CTSA, CTSV, CXADR, CXCL14, CYP26B1, DDX21, DEFB1, DLK1, DNMT3B, DUSP5, EEF1A2, EFHD1, EGLN3, EIF1AY, EIF2S3, EIF5B, ESF1, FAM107A, FAM110B, FAM222B, FBXO2, FDXR,
FGA, FGB, FGF9, FGFR1, FNBP1, FZD5, GAL, GAS6, GLDC, GLG1, GNAI1, GPATCH8, GPC3, GPM6B, GREB1, HELLS, HERC5, HERC6, HIGD1A, HOXB6, HOXC6, HSD17B2, HSPB8, IARS2, IGF2BP2,
IGF2BP3, IGFBP5, IL17RB, INAVA, INHBB, INSR, ISG20, ISOC1, ITM2C, ITPRID2, KAZN, KCNJ16, KIF13B, KLF13, KRT1, KRT16, KRT17, KRT18, KRT19, KRT23, KRT8, KYNU, LAMP1, LPP, LRRFIP1,
MAG, MAGEA3, MAN1C1, MAN2A1, MAOB, MAPKAPK2, MAST2, MAST4, MGP, MICAL2, MICU2, MMP1, MOSPD1, MRPL15, MT1E, MT1F, MT1G, MT1H, MT1X, MT2A, MTCL1, MTF2, MTUS1, MUC4, MYBL1,
MYLK, NAA15, NASP, NEFH, NFIC, NHERF1, NID1, NOLC1, NPTXR, NPY1R, NTRK2, NUDT9, OLFM1, ORM1, OXA1L, PABPC4, PAFAH1B1, PALLD, PARP4, PBX1, PCSK6, PDE4A, PDHA1, PDZK1IP1, PEG3,
PEX5, PGAM1, PLAAT3, PPIF, PPIG, PRKACB, PSMD11, PSMD4, PUF60, RAB29, RAB40B, RAP2A, RBBP7, RBM34, RBMS1, REEP1, RET, RETREG1, RGCC, RNASET2, SAT1, SCGB1D2, SCGB2A1, SDC2, SDC4,
SELENOP, SERPINA1, SERPINB9, SERPINI1, SFRP1, SIRT3, SLC24A3, SLC26A3, SLC2A1, SLC30A1, SLC6A8, SLC7A8, SLPI, SMARCE1, SNAP25, SNTB2, SPATS2L, SPINK1, SPP1, STAR, SUB1, SYT1, TBL1X, TCOF1, TEAD4,
TFAP2C, TFF1, TFF3, TGFBR3, THOC2, TM9SF3, TMT1A, TNFRSF21, TPD52, TPM2, TPP1, TTC39A, TUBA4A, TUBB4A, TWIST1, VAMP1, VCL, VSNL1, ZBTB16, ZNF281, ZYX
